Gene set: Ffar4 KO mouse GSE32095 sample 534
Species: Mus musculus
Database: Enrichr library Gene Perturbations from GEO
Study: GSE32095
Set type: genes differentially expressed after knockdown, knockout, mutation or overexpression of the named gene
Resource: http://www.ncbi.nlm.nih.gov/geo/

Up-regulated or higher (352):
Gm7334, Prxl2b, Comt, BC031181, Tmem51, Pls3, Trp53inp2, Sat1, Ppp1ca, Ugt1a10, Csf1r, Acat2, Rnase10, Cd151, Anxa2, BB144871, Gm11847, Klrb1c, Atp5f1b, Park7, Atp5mf, Fabp4, Bcap31, Acad11, Mmd,
Gm19579, Orm1, Psmb3, Rras, Rpl34, Acp5, Flna, H2-K1, Dstn, Plin4, Polr2g, Lyz1, Dram1, Plaat3, Cfl1, Enpp1, Capn2, Atp6v0e, Fabp5, Degs1, Hsd17b11, H2-Eb1, Aoc3, Man1a, Atp5me,
Mgll, Gas1, Spink12, Dctn3, Cidec, Cd1d1, Jchain, Hp, Pgd, Actg1, Cd9, Prkar2b, Lrrc58, Mgp, Pck1, Bcl2l15, Dpysl2, Hba-a2, Mdh2, Prnp, Haus4, C1s1, Palmd, Ly6c1, Sucnr1,
Prdx5, Hmgcs1, Tagln, Penk, Ywhab, Trf, Ndufs3, Myadm, GM3601, Ogn, Angptl4, Ivns1abp, Igkv8-30, Phgdh, Tmem45b, Hsd17b4, Nme1, Ppic, H2-Aa, Gstp1, Tmt1a3, Ctnna1, Cst12, Rgs5, Dusp6,
1500011B03Rik, Ahnak, Rbbp7, Hbb-b1, Tmem64, Lpl, Morf4l2, Lep, LOC100504949, Smoc1, Myl9, Reep5, Sncg, Anapc13, Ccl8, Ca3, Cav1, Ghr, Lum, Gm4076, Higd1c, Hnrnpk, Nedd8, Amy1, Mroh2a,
Htra1, Atp5po, Slc25a4, Gamt, Ndufb3, Teddm2, Fkbp9, Wfdc21, Ech1, Pdzk1, C1qa, Dad1, Postn, Tprg1l, Adam28, Sptssa, Prdx3, C1qtnf12, Ces1d, Serpina1a, LOC100503721, Lgals1, Actb, Glb1l2, Ifrd1,
Clic4, Lap3, Ftl1, G0s2, Col4a2, Col6a3, C4bp, Ifi27, Itih5, Paip2, Iscu, Egr2, Rbp4, Rheb, Cldn2, Lamtor1, P4ha2, Gm10221, Ackr3, Prom1, Defb35, Nckap1, Col4a1, Fasn, Tpm2,
Hoxc8, Gm13363, Col1a2, Gsn, Ndufs5, C4b, Fnta, Tgm2, Cldn5, Spint4, Kcnk1, Hadh, Hprt1, Aox1, Igkv6-23, Myl12b, Nedd4, Dbi, Tuba1a, Col3a1, Coxfa4, Dpy19l4, Anxa1, Gm6402, Pank3,
Gapdh, Pnp, Crisp4, Erdr1x, Sumo2, Rnh1, Pxdn, Lrg1, Lyplal1, Sdf2, Ntsr2, Cnih1, Prrg3, Timp4, Cd81, S100a10, Rnase4, Sh3bgrl3, Fstl1, Lamtor4, Sult1a1, Tpi1, Akr1a1, Thrsp, Morf4l1-ps1,
Igfbp7, Adig, Fah, Trappc6b, Ndufb10, Gcsh, Psmb4, Fcgrt, Srgn, Isg20, Rgcc, Epas1, Ssr3, Ido1, Map1lc3a, Selenbp1, Calm1, Apod, Bglap2, Ly6a, Myl6, Tma7, GM19420, Myl12a, Dpt,
Tspo, Eif3i, Mrps6, Mest, Gm13430, Pltp, Aldh1a7, Igfbp4, Xlr4c, Psme1, Ramp3, Gm10293, Hmgn1, Acta2, H2az1, Ccdc80, Gstz1, Ppp2r1a, Ckb, Atp5mk, Trarg1, Dcn, Marchf8, Ifitm3, Arxes2,
Mdh1, Sorbs1, H3f3a, Rpl22, Sparcl1, Cyb561, Emp1, Rhoq, Vim, Efemp1, Rarres2, Anxa5, Romo1, Serpinf1, Gm6756, Gstm2, Mylk, Cst3, Cdh16, Tpm4, Retnla, Efhd2, Ccl21a, Neat1, Ywhaq,
BC048679, Taldo1, Cavin3, Uqcrb, Npr3, Cstdc2, Cldn3, Tmt1a, Lyz2, Col6a1, Fhl1, Gm10269, Emc2, Sparc, Atraid, Srebf1, Serping1, Ormdl3, Cdc42, Oaz1, Pcp4, Polr2l, Col6a2, Cav2, S100a6,
Cd36, Cd59a, Plpp3, Bgn, Nid1, Acta1, Dynlrb1, Fkbp1a, Gnai1, Acadm, Pink1, Echdc2, Gas5, Gm3150, Cilp, Rnaset2b, Cavin2, S100a11, Sh3bgrl, Serpine1, Nap1l1, Elob, Tuba1b, Atp6v1g1, Defb21,
Slc7a5, Cad

Down-regulated or lower (247):
Adam5, Dynll2, Gm20747, 1700034E13Rik, Tdrg1, Gm5617, Rpl41, Pdk4, Tuba3a, Crygb, Ppp1cc, Rpl28, Pebp1, Haspin, Klhl10, Rpl31-ps17, Lyar, 1700066D14Rik, Rps14, A130040M12Rik, Cfd, D17H6S56E-5, Cypt12, Tmco2, Spa17,
Kpna2, Rps5, Ybx3, LOC100044627, Gsg1, 1700018B24Rik, Hspa2, Mlf1, Spmip5, Pttg1, BC051142, Ptgds, Gykl1, Asrgl1, Adam3, Znhit2, Rpl23a, 4930544G11Rik, Gkap1, Ccdc136, Mt2, Rnf151, 1700003E24Rik, Pabpc1, Prm1,
Nt5c1b, Clec2m, Cenpv, Dnajc5b, Odf2, Adad1, Npy, Ptgs2, Gm8225, Spaca9, Rplp2, Capza3, Spmip6, Trp53inp1, 1700009N14Rik, Defb41, Spata4, 1200016E24RIK, Plac8, Tcp1, Adam2, 2610318N02Rik, Spink1, Stard6, Akr1b7,
Plin2, Rps23, Iqcf3, Eif4a2, Rpl11, Tnp1, Ropn1, Lcn8, Ehhadh, Gde1, Eef1a1, Lcn2, Ctsl, Cd52, Gm7444, Ptgr1, Fhl5, Pate5, Rps16-ps2, Galntl5, Ddx4, Hsp90aa1, Srsf5, Rsph1, 1700016H13Rik,
B230114P17Rik, Ndufa12, Gpx3, Pgam2, Emb, Fam229b, Fbp1, Hsp90b1, Mt1, Rpl10, Gapdhs, Cmtm2b, Ubb-ps, Taf9-ps, Ldhc, Errfi1, Phf7, Fhl4, Bnip3, Tssk6, Dynlt1a, Phkg2, Chchd10, BB114814, Rnf125,
1700029H14Rik, BC049762, Catsperz, Pgrmc1, Fabp9, Speer1h, Saraf, Scp2d1, Rps17, Dynlt2a3, Prss59, Sbp, Fau, Rps2, Smcp, Cyp2e1, Alad, Pcyox1, Rpl39l, Vamp7, Akap12, Spink8, Insl3, Prm2, Gtsf1l,
Rps21, Hmox2, Allc, 1200015M12Rik, Tnp2, Cabs1, Rpl26, Rpl9, Rpl18a, Cmtm2a, Pdcl2, 3930401B19Rik, Hspb9, Spata3, Gstm5, Aif1, Misfa, Lcn5, Meig1, Dbil5, Odf1, Mup7, Eid3, Rpl31-ps12, Uba52,
Inmt, Tssk2, Ropn1l, Hmgb4, Tcfl5, Rpl38, Crisp2, Spink2, Defb1, Rps28, Rplp0, Pate6, Nnmt, Clu, Dnajb3, Spata33, Coxfa4l3, Gm5805, Crip1, Itm2b, Tpt1, Nup50l, Taf9, Gk2, Pabpc2,
Ero1a, Gtsf1, Txndc2, Tmem87a, Mael, Ddit4, Cox6a1, Crisp1, Rps29, Syce1, Sec11c, Akap3, H1f9, 9530002B09Rik, Gpx5, Abcg2, Actrt2, Gadd45g, Tcp10a, Ldhal6b, Rpl17-ps9, Rps6-ps4, 1700019M22Rik, Defb2, Cyb5a,
Rps26, Gm12191, Actl7b, Spata19, BC094435, Asb17, Ces5a, Plaat5, Slc2a3, Pgk2, E430024C06RIK, Mgst1, Spz1, H1f7, Tulp2, Rpl23, Syce2, Rpl3, 4933411K16Rik, Rpl12, Garin5a, Rbakdn
